STIP1
Homo sapiens, Harmonizome dataset CM4AI KOLF21J CRISPRi Gene Perturbation Atlas

stress-induced phosphoprotein 1. STIP1 is an adaptor protein that coordinates the functions of HSP70 (see HSPA1A; MIM 140550) and HSP90 (see HSP90AA1; MIM 140571) in protein folding. It is thought to assist in the transfer of proteins from HSP70 to HSP90 by binding both HSP90 and substrate-bound HSP70. STIP1 also stimulates the ATPase activity of HSP70 and inhibits the ATPase activity of HSP90, suggesting that it regulates both the conformations and ATPase cycles of these chaperones (Song and Masison, 2005 [PubMed 16100115]).[supplied by OMIM, Jul 2009] (NCBI Entrez Gene Database, 10963)

Set type: gene perturbation
Association: gene-gene perturbation associations by differential expression of gene A following perturbation of gene B
Measurement: gene expression by RNA-seq

Increased expression (290):
SLC46A2, IFI27, C9orf57, GNAT2, WNT9B, PRRX1, LRRN4CL, MXRA5, PLCL1, LBX2, LYL1, HCLS1, OR56A4, EFCAB9, ATG9B, SSTR1, MYBPC1, RDH5, ZNF541, CD177, SCNN1G, FAT2, CAPS, DHRS9, SERPINB5,
SERTM1, ADRA2A, STRIT1, TNMD, SRGN, CHST5, RCSD1, PDE7B, GSTM5, FAM81B, OR2AG2, HRG, HGD, GUCY2D, CELF6, OR5A1, IL22RA1, CYP2E1, DNASE1L3, MBLAC1, LRRC56, XCL1, ASB10, RSPO3, MPL,
AVP, RLN3, ACVRL1, DPPA3, KRT72, ATOH7, TRPC5OS, OR1L6, GNAT3, MFAP3L, ARSH, GPAT2, GPR21, LDHC, RSPH1, CPLX1, GALR2, TAS2R19, ADGRE1, LOC124905976, TRPC7, ELOVL3, PLCZ1, TMPRSS7, KLB,
IFIT1B, SLC25A2, REP15, ABCA9, ABCA8, SLC22A1, CYP21A2, GPR35, LOC124906892, LOC107986837, SPATA31H1, ZC3H11C, H4C15, H4C13, CBY2, CBLIF, NECTIN4, TMOD4, HBG2, MS4A5, LTB, PRG4, DDX43, ZNF99, P2RY2,
CFHR5, GJA3, SIX6, HLX, INHBC, MAP3K7CL, ZNF503, SLC26A9, IZUMO1, OR1F1, FAM131C, CCR4, PIWIL1, KLRF1, IL5, GGACT, NPIPB9, SLC22A25, OR51B5, TUBA3D, DMP1, LIPH, ACKR2, BAIAP3, PCDHGB7,
FNDC1, AKR1B15, CH25H, DNAH12, OPRK1, CLDN34, GPR149, VAX2, VWA7, HP, ANKRD33, UBQLNL, OR13A1, REG1A, PRSS53, HSPB2, KRT17, OR2T12, ALDH3B1, BTNL8, GLOD5, CDHR4, TEKT2, FBXO47, FPR1,
CHIT1, ITGB7, ARL13A, TH, GCNT3, B4GALNT1, SERPINA6, TBXA2R, CGB7, WFDC6, HAVCR1, TPSB2, PHGR1, NIPAL4, EFCC1, MOBP, SH2D4B, CTRB1, TPPP2, CETP, LRRC38, PTPN7, FOXP3, PLA2G5, GALNT9,
KCNJ15, OR51I2, TMEM255A, DRC1, ATP6V0D2, CEND1, IFITM10, TMPRSS13, PPEF2, POTEF, SDSL, DCST1, CASQ2, SLC17A6, NPM2, ZC3H11B, FLOT1, RPL28, GHR, OVCH2, SUSD2, PRXL2C, ADAR, GRM7, HSP90AB1,
RIT1, ATP8B3, NRBP1, HSP90AA1, LIMD2, INKA2, PDXK, EIF5A2, HROB, RPS27, LRRC69, ZNF274, CIAO1, STK32B, CARS1, ERV3-1-ZNF117, CCR10, NUP205, TKT, PDZRN3, LVRN, EMCN, HSPA8, LRRC4C, BRF2,
FOXL2, UBE2J1, ZNF765, TMEM161B, MRPS28, HSPD1, KIF21B, HLA-F, GPAT4, ZNF451, AHCTF1, CACNB4, NSUN4, TTC19, SEMA3E, PRDX1, KATNIP, PSAT1, TMEM167A, LDHB, RGS5, TNFSF4, CACNA2D4, PKHD1, C1QTNF12,
MAFK, RNF112, FRMD6, BNIP3, GLIS3, HSPH1, TMEM198, SNRNP35, MDK, FSTL1, VCAN, SLC39A1, EPHB1, CRACDL, NPLOC4, CITED4, COX7B, PTMA, CHAF1A, WDR70, RPLP1, CALML4, ARL6, CBFA2T3, SLC10A3,
NOL4, AHR, XNDC1N, EIF4EBP1, KLF10, PLBD2, STOML1, IL1RAPL1, ZNF880, SARM1, IRGQ, KCTD9, EIF2A, TDP1, ARL6IP1

Decreased expression (135):
EBF1, PHYHIP, HJV, CDPF1, MAT1A, RASGRF2, ECT2, RAD51AP2, TRPM5, FNDC5, PTCH2, MTMR11, C17orf107, ARHGAP36, CNBD2, APOBEC3H, THPO, KYNU, CCNE2, DNAH8, SLC22A9, TIE1, GLB1L, ZNF436, SELENOT,
GBA1, STIP1, ATP5MGL, PPIB, ADGRD1, DEFB131B, GPX2, P2RY13, CFAP161, C9orf43, DUSP8, EVI5L, SEPTIN4, WFDC10B, CYTIP, ATP11A, TIPE1, UBXN8, SORBS3, MISO1, DBR1, POGK, SAMD13, M1AP, SNRPB,
ID2, GPR180, PLBD1, TRMT2A, NUBP1, TCERG1, NHSL1, PJA2, ELAVL2, UBTD1, EVL, CDC42BPA, TGFBRAP1, CLCN7, COQ6, TACR3, CTTN, CBS, RBM46, AGA-DT, FAM178B, GNPTAB, PCDHGB6, ABCB4, FRMPD3,
TMEFF2, LYPD6, ABCC5, MACF1, CD79B, CORIN, NOTCH2NLA, ANKRD6, C8orf34, PMEPA1, INPP5F, ANGPTL1, AFAP1, EGLN2, ZNF382, CLDN23, MYO1E, PKD1L2, MARK1, UBE2L3, TPM1, CHD9, CSNK1G2, CRY1, TSPAN10,
SYNDIG1L, TSHR, FLT4, TRIM34, PLAC1, ALYREF, C19orf25, ZSCAN31, PLD6, APELA, EIF2B4, SIPA1L2, LSM3, ARF1, SLC25A44, STAU2, SGO2, VSNL1, TCF4, SOX8, XXYLT1, SPATA12, EVI5, TMEM269, TGFB1I1,
EYA1, SLC35B4, ZNF544, UXT, GPR176, ERO1B, PCDHGA10, SDHB, ERCC3, MCF2
